Organism: Homo sapiens
Source: CM4AI KOLF21J CRISPRi Gene Perturbation Atlas, Harmonizome

Up-regulated genes (250):
A3GALT2, ABCA9, ACP3, ACTG2, ACTL10, ADAM21, ADAMTSL4, ADRA1B, AHCYL1, ANGPTL6, ANKRD44, AOC1, AP1M2, APBA3, APOBEC3C, APOBEC4, ARHGAP36, ASCL5, ATOH7, ATXN7L2, AZGP1, BCLAF3, BEST3, BHLHE40, BRINP2,
C10orf105, C19orf38, C19orf67, C9orf153, CAGE1, CALHM5, CAPN11, CARS1, CCDC121, CCDC78, CCDC9B, CCNDBP1, CDO1, CEND1, CFAP206, CFAP70, CFI, CHCHD10, CLDN15, CLEC4D, CLNK, COL11A2, COL22A1, COL9A2, COLEC10,
COX8C, CRIP1, CX3CL1, CXCL16, CYLC1, CYP26A1, DCAF12L2, DISP2, DNAAF1, DNAH8, DNAJC5, DPY30, DRP2, EBI3, EBP, ELOVL3, EMX1, EOMES, EPDR1, EPN2, EPSTI1, ETV7, FAM114A1, FAM161B, FBLN5,
FGF23, FGFBP2, FOXD1, FOXF1, FUT3, GABRB2, GARIN1A, GDPD3, GJA9, GMNC, GPHA2, GPRASP3, GRIA3, GSK3A, H3-7, HAO2, HEPHL1, HLA-DMB, HLA-DQA1, HNRNPDL, HRH1, HTR3C, HTR4, IGF1, IL1R1,
INHBA, IRF7, IRGM, IRX4, KATNA1, KCNS1, KLHL6, KRT222, KYNU, LBHD1, LCTL, LENG9, LEP, LETMD1, LGALS4, LHCGR, LOC124902436, LSMEM1, LTF, LY6L, MAB21L1, MACO1, MAGEL2, MAN2A2, MAP6,
MDGA1, MEIS1, MEOX2, METTL27, MFAP5, MMP28, MMP3, MOGAT1, MORN4, MPHOSPH10, MSC, MTMR11, MUC1, MYL5, NANOS3, NDUFB9, NHLH1, NHLRC4, NIPSNAP3A, NPSR1, NR1I3, NTRK1, NXPH3, OR52A5, OR7C1,
OR8D4, OSCAR, PADI4, PAQR6, PCDH19, PCDHB14, PCDHB15, PDC, PDCD1, PDE1B, PKHD1L1, PKP1, PLA2G2A, PLA2G4D, PLB1, PLCXD3, PLEKHD1, PNMA8C, POC5, POF1B, POU3F4, PRDM7, PRR15L, PRSS22, PRSS51,
PSMC6, PSMD2, PTCH2, PTGS1, PTK6, PXDC1, RAB36, RC3H2, RGS7BP, RIBC2, RIPPLY3, RNF212, RUFY4, RUNDC3B, S100A13, SCG2, SCIMP, SCNN1D, SERPIND1, SH2D6, SHD, SIRT1, SLC37A2, SLC39A12, SLC39A5,
SLC47A2, SLC5A8, SLIT1, SMIM38, SNTB2, SPINK9, SPMIP1, SRGN, ST6GALNAC2, SULT1C4, SUSD2, SYT15, TAF9B, TBC1D3B, TBX3, TEX12, THSD1, TM4SF20, TMEFF2, TMEM130, TMEM273, TMIGD3, TNS4, TOMM20L, TPH1,
TRIM68, TRIM73, TSPAN8, TSSK6, TTI2, UBE2QL1, UMODL1, UPK3B, VCPIP1, VCX3B, VENTX, VMP1, WDR64, XKR9, XPNPEP3, XRCC4, ZC2HC1A, ZCCHC18, ZDHHC24, ZFP62, ZNF184, ZNF208, ZNF491, ZNF597, ZNF782

Silenced gene: GGTLC2
